meropenem-5824
Homo sapiens, Harmonizome dataset CMAP Signatures of Differentially Expressed Genes for Small Molecules

Set type: small molecule perturbation
Association: gene-small molecule associations by differential expression of gene following small molecule perturbation
Measurement: gene expression by microarray

Increased expression (100):
ABCA2, ABCB4, ABHD17B, ACTG2, ACTR8, AMFR, ANKRD55, AR, ARHGAP24, ARHGEF17, ARHGEF2, AUH, BCAS3, BMP5, BTC, CADM1, CAMK2B, CATSPERZ, CEP68, CFLAR, CLDN18, CNOT8, CNR2, CORO2A, CTIF,
CTSF, DDX60, DXO, ELP3, ENOX2, FAM182B, FBXW7, FOXN3, FOXO4, GALK2, GLT8D2, GRM1, GSTCD, HFE, HGFAC, HSDL2, IBSP, ITGB4, KANK1, KCND3, KCNJ5, KIF5C, KLRG1, L3MBTL1, LAD1,
LRFN4, LYPD3, MAP2, MBD2, MBTPS1, METTL25B, MPI, MVK, MXD3, N4BP2L2, NPY, ODAD2, OSBPL10, OTULINL, PALMD, PDGFA, PITX1, PLIN2, PRMT2IP, RAB14, RAB3GAP2, RAPGEF5, RBFOX2, RC3H2, SBF1,
SCN11A, SEMA4G, SF3B3, SGSM3, SMAD4, SMAD5, SOS1, SPTLC2, SQLE, SSH3, STK17B, SUGP1, TAGLN3, TBL2, THNSL1, TRMO, TSKU, TXNRD3, VAV2, WIPF1, XRCC3, ZMAT5, ZMIZ2, ZNF408, ZNF710

Decreased expression (99):
CCZ1B, H3C2, SLC3A2, ZNF177, TNS2, OCLN, PDZD2, PHLDA3, TMUB2, SAMD9, ANKZF1, ZNF787, ATF7IP2, WDCP, TSPYL2, RAB33B, OR7E47P, HLX, LMBR1L, KLF11, SREK1IP1, MED22, SIGIRR, NAG18, KRI1,
TSPAN1, GPRASP3, ZNF574, DGCR11, ATP8B1, ASCC2, NUDT2, MTMR11, H2AC13, TRAPPC14, DNAJC3, CYP7B1, IFIT2, LOC100127972, ERN2, HMOX1, EGF, SPAG4, ZSCAN31, ZFP36, ZNF426, AP1G2, TNRC6B, DPM3, ANO10,
STBD1, PTPN6, ABHD4, MCTP1, PDE12, SUZ12P1, UGGT2, TRAF6, SETMAR, NOP2, C11orf68, C1orf56, FIRRM, FICD, MITF, BTF3P12, UBXN6, BTBD2, ALPK1, KCTD15, TICAM1, PDE6C, TRPV1, TDRD7, CFAP69,
MT1M, PGGT1B, CHKB, STAG3, ANG, QTRT1, CTSD, CHRM3, KIAA0232, DDX54, CDADC1, ZNF552, POLR2J2, SLC10A3, STAG3L1, CINP, TNKS2, ACTR1B, PARP16, TOP6BL, FAM222B, CMAS, H1-6, PLCD1
